Organism: Homo sapiens
Source: ChEA3 benchmark signatures
Content: genes that go down after a single transcription factor is knocked out, knocked down or overexpressed (GEO study)

Genes (316):
A2M, ABCA1, ACP5, ACVR1, ADGRE1, ADM, ADTRP, AHCYL1, AHRR, AIM2, AKR1C3, ANXA1, APOC1, AQP9, AREG, ARHGEF3, ARL15, ARL4C, ARRDC3, ATF3, ATP6V0D2, AVPI1, BCL2A1, BCL6, BHLHE40,
BPI, C3, C3AR1, C5AR1, CADM1, CCL1, CCL2, CCL20, CCL3, CCL4, CCL7, CCL8, CCR1, CCRL2, CD109, CD14, CD163, CD164, CD22, CD300A, CD36, CD44, CD48, CD52, CD55,
CD68, CD82, CD83, CD86, CDC42EP3, CDKN1A, CEBPB, CELF6, CHI3L1, CHIT1, CHST2, CHST7, CLIP4, CNIH3, CNTNAP4, COL6A3, CPEB2, CRTAM, CSF1R, CTSB, CTSH, CXCL16, CXCL8, CYP27A1, CYP4F3,
CYSTM1, CYTIP, DCSTAMP, DDIT4, DNAJB9, DOCK3, DPYSL3, DUSP10, DUSP4, DUSP5, DUSP6, EGR2, EGR3, EMP1, ENTHD1, ERV3-2, FABP4, FAM114A1, FAP, FBXO32, FCAR, FCER1G, FCGR2B, FCMR, FCRLA,
FCRLB, FGR, FLT1, FNIP2, FOS, FOXF1, FTH1, FTH1P5, FZD7, G6PD, GABARAPL1, GABARAPL3, GALNT6, GDF15, GJA1, GOLGA7B, GPAT3, GPCPD1, GPNMB, GPR34, GPR82, GPR84, HAVCR2, HCAR3, HES1,
HMGCS1, HNRNPLL, HS3ST2, HTR2B, HTRA1, ICAM1, IER3, IER5L, IFI30, IFI6, IFIT3, IGF2R, IL1B, IL22RA2, IL2RB, IL7R, IRF7, IRF9, ISG15, ITGA3, ITGA6, ITGAD, ITGAL, ITGAM, ITGAX,
ITGB5, ITGB7, ITPR1, JUN, KCNE1, KCNJ1, KCNN4, KLHL2, KLHL6, LAMB3, LGALS3, LILRA3, LINC01281, LINC01282, LRCH1, LRP10, LRRC2, LRRC25, LY96, MAFB, MAFF, MALAT1, MAML2, MAP3K7CL, MAP4K3,
MATK, METRNL, MGLL, MICAL2, MIR22HG, MLPH, MMP1, MMP19, MMP7, MMP9, MOSPD1, MREG, MS4A4A, MSMO1, MT1H, MT1X, MT2A, MTUS1, MXD1, MYO1E, NCF1, NCF1C, NCF2, NDRG1, NFIL3,
NINJ1, NPC1, NR4A3, OAS1, OLFML2A, OLFML2B, OLIG1, OLR1, OTOA, P2RX4, P2RX7, PEBP4, PECAM1, PHLDA1, PIK3AP1, PILRA, PIM1, PLA2G15, PLAUR, PLEKHF1, PPBP, PPP1R15A, PPP1R18, PRR16, PSAP,
PSD3, RAB13, RGCC, RGS1, RGS13, RGS2, RHBDF2, RHOBTB2, RIN2, RNASE4, RUSC1-AS1, S100A9, SAT1, SDC4, SDCBP2, SELENOS, SERPINE1, SERPINI1, SGK1, SH2B3, SH3BGRL3, SH3GLB1, SHISA2, SLAMF7, SLC12A6,
SLC12A8, SLC16A6, SLC17A5, SLC20A1, SLC24A3, SLC26A11, SLC29A3, SLC2A14, SLC2A3, SLC31A2, SLC6A12, SLC7A11, SLC7A7, SLFN5, SLIT3, SMAD7, SNAI1, SNX9, SPNS1, SPOCD1, SPP1, SPRY2, SPSB1, SQLE, SRXN1,
SUCNR1, TBC1D2, TCIRG1, TDO2, TDRD3, TDRD9, TESK2, THBD, THEMIS2, TIMP1, TLR1, TMEM140, TMEM178A, TNFAIP3, TNFRSF10B, TNFRSF1B, TNFRSF21, TNFSF15, TOGARAM2, TPSAB1, TPSB2, TRAC, TREM1, TRIB1, TRPV2,
TSPAN33, TVP23B, TYROBP, UGCG, UPP1, VAMP4, VIM, VSIG4, VWA5A, VWF, WIPI1, YPEL4, ZC3H12C, ZFP36, ZFP36L1, ZMIZ1-AS1

Experiment: ZXDC DEPLETION HUMAN GSE45417 CREEDSID GENE 3044 DOWN
